Dihydroartemisinin_CHP-212
Homo sapiens, Harmonizome dataset Tahoe Therapeutics Tahoe 100M Perturbation Atlas

Dihydroartemisinin perturbation in CHP-212 cell line (Tahoe Therapeutics)

Set type: drug perturbation
Association: gene-drug perturbation associations by differential expression of gene following drug perturbation
Measurement: gene expression by RNA-seq

Increased expression (100):
AKAP12, FAM13A, GBE1, TOP2A, RPL3, OGA, PABPC1, FNBP1, HELZ, NAMPT, RBPJ, MYH9, WDR45B, VEGFA, DDIT4, P4HB, APP, EEF2, NDRG1, SPTBN1, HSP90AB1, LDHA, MXI1, HILPDA, CSNK1A1,
TAF1D, HMGB2, COPA, KMT2E, MAP1B, DSCAM, P4HA1, SET, CANX, PCBP2, KDM3A, HNRNPA1, LPIN1, SEPTIN9, PPM1D, PRKRIP1, NFE2L1, SQSTM1, ITPRID2, YTHDC1, MKI67, MARK3, AUH, ARL6IP1, UBR5,
PKM, SRP54, CASC3, HDGF, MBNL2, OPTN, PIP5K1A, CENPF, ESYT2, RPL18A, UBA6, SETD5, NPEPPS, XPO1, SUCO, GOLGA4, HNRNPDL, HOOK2, UBC, ERRFI1, FLNB, PDE8A, HSPA8, FOXO3, CD36,
POLR2A, SAFB, NUFIP2, EIF3A, NFKBIA, MINDY2, YME1L1, GDF15, ZFC3H1, CTNNB1, SEPTIN7, PLCB1, PPP1R15A, SUPT5H, SBNO1, RAD23B, CKAP5, ARHGEF12, ERO1A, CCNG2, STAG2, TENT5A, UGCG, PRPF8, TPM3

Decreased expression (100):
IGF2, LSAMP, NALF1, NRG1, EXT1, PTPRD, FMN1, THSD4, LINGO2, VCL, SYT1, CRH, LRFN5, RBMS3, MEIS2, ACTG1, ZNF804A, RPS24, DDX1, RPL35A, CPED1, TPT1, PRKCA, GULP1, HSP90AA1,
KLHL13, BMPR2, CADM2, MSI2, ZSWIM6, RPS6, DNAH14, RPL19, BCAS3, ST6GALNAC3, TCF12, PACS1, PLEKHA5, PTPRK, BICD1, ROBO2, EGR1, PTPRG, DDX5, ZBTB20, BPTF, IGFBP3, CUX1, RIGI, TMSB10,
SMURF2, GREM2, COL1A1, MX2, MAPK10, RPL34, IGFBP5, IL1RAPL1, TAS2R14, PCDH9, RNF213, TRIB2, COL3A1, IER3, RGS5, GPC5, SOX4, B3GALT1, STAT1, KCNQ5, RPL38, CNTN4, HSP90B1, CDH13, SLIT2,
LRP1B, TPST1, THBS1, CADM1, RAD51B, TRIM24, DKK2, COL4A5, NPAS2, ROBO1, KCNT2, NREP, PDE3A, ANTXR1, KCTD16, ATRX, PRKG1, TIMP3, ADNP, IFI16, ATXN10, FNDC3A, DLC1, RPS25, TENM4
